Organism: Homo sapiens
Source: Enrichr library LINCS L1000 Chem Pert
Set type: genes differentially expressed after treatment with a drug or compound
Resource: https://clue.io/

Up-regulated or higher (121):
- DNAJC6 (DnaJ heat shock protein family (Hsp40) member C6)
- ATP6V0A1 (ATPase H+ transporting V0 subunit a1)
- AK2 (adenylate kinase 2)
- AMDHD2 (amidohydrolase domain containing 2)
- NPR1 (natriuretic peptide receptor 1)
- DLGAP4 (DLG associated protein 4)
- KLHL26 (kelch like family member 26)
- RAD50 (RAD50 double strand break repair protein)
- BATF (basic leucine zipper ATF-like transcription factor)
- HNF4G (hepatocyte nuclear factor 4 gamma)
- BAZ2A (bromodomain adjacent to zinc finger domain 2A)
- HSP90B1 (heat shock protein 90 beta family member 1)
- PPP2R5B (protein phosphatase 2 regulatory subunit B'beta)
- ARID5B (AT-rich interaction domain 5B)
- DDX31 (DEAD-box helicase 31)
- DYRK3 (dual specificity tyrosine phosphorylation regulated kinase 3)
- TBC1D1 (TBC1 domain family member 1)
- ITPR1 (inositol 1,4,5-trisphosphate receptor type 1)
- NOTCH1 (notch receptor 1)
- PTPN6 (protein tyrosine phosphatase non-receptor type 6)
- PTMA (prothymosin alpha)
- PRPF18 (pre-mRNA processing factor 18)
- GAPDH (glyceraldehyde-3-phosphate dehydrogenase)
- UBQLN2 (ubiquilin 2)
- PNP (purine nucleoside phosphorylase)
- SYK (spleen associated tyrosine kinase)
- CYP51A1 (cytochrome P450 family 51 subfamily A member 1)
- CBFA2T2 (CBFA2/RUNX1 partner transcriptional co-repressor 2)
- TG (thyroglobulin)
- ZKSCAN5 (zinc finger with KRAB and SCAN domains 5)
- CCT8 (chaperonin containing TCP1 subunit 8)
- DHRS7 (dehydrogenase/reductase 7)
- SYTL2 (synaptotagmin like 2)
- NPTX1 (neuronal pentraxin 1)
- RTN3 (reticulon 3)
- PCLAF (PCNA clamp associated factor)
- GPR107 (G protein-coupled receptor 107)
- TAX1BP1 (Tax1 binding protein 1)
- KIF18B (kinesin family member 18B)
- CCDC30 (coiled-coil domain containing 30)
- BRD3OS (BRD3 opposite strand)
- KAT8 (lysine acetyltransferase 8)
- MARS1 (methionyl-tRNA synthetase 1)
- BCL6 (BCL6 transcription repressor)
- ICOS (inducible T cell costimulator)
- C5 (complement C5)
- ITGA7 (integrin subunit alpha 7)
- DICER1 (dicer 1, ribonuclease III)
- TCF12 (transcription factor 12)
- RIPOR1 (RHO family interacting cell polarization regulator 1)
- EMC7 (ER membrane protein complex subunit 7)
- DSG2 (desmoglein 2)
- CACNG5 (calcium voltage-gated channel auxiliary subunit gamma 5)
- FBXL12 (F-box and leucine rich repeat protein 12)
- ARSD (arylsulfatase D)
- ARL8B (ARF like GTPase 8B)
- DUSP5 (dual specificity phosphatase 5)
- AKR1C3 (aldo-keto reductase family 1 member C3)
- TCP10L3 (t-complex 10 like 3 (pseudogene))
- CACNG4 (calcium voltage-gated channel auxiliary subunit gamma 4)
- TCP10L (t-complex 10 like)
- ENDOU (endonuclease, poly(U) specific)
- ZNF768 (zinc finger protein 768)
- CAPN10 (calpain 10)
- CCND2 (cyclin D2)
- ALG8 (ALG8 alpha-1,3-glucosyltransferase)
- NR4A2 (nuclear receptor subfamily 4 group A member 2)
- ODAD2 (outer dynein arm docking complex subunit 2)
- PARD3 (par-3 family cell polarity regulator)
- LEPR (leptin receptor)
- C11orf71 (chromosome 11 open reading frame 71)
- CCDC59 (coiled-coil domain containing 59)
- NPM1 (nucleophosmin 1)
- FAIM (Fas apoptotic inhibitory molecule)
- EI24 (EI24 autophagy associated transmembrane protein)
- CXCR5 (C-X-C motif chemokine receptor 5)
- KCND3 (potassium voltage-gated channel subfamily D member 3)
- LMX1B (LIM homeobox transcription factor 1 beta)
- ARHGAP28 (Rho GTPase activating protein 28)
- TAF1A (TATA-box binding protein associated factor, RNA polymerase I subunit A)
- CHD8 (chromodomain helicase DNA binding protein 8)
- BIRC5 (baculoviral IAP repeat containing 5)
- CEP76 (centrosomal protein 76)
- CD80 (CD80 molecule)
- AGO2 (argonaute RISC catalytic component 2)
- DECR2 (2,4-dienoyl-CoA reductase 2)
- CDC14A (cell division cycle 14A)
- NOS2 (nitric oxide synthase 2)
- COPS8 (COP9 signalosome subunit 8)
- DNMT1 (DNA methyltransferase 1)
- PAX4 (paired box 4)
- ITGB5 (integrin subunit beta 5)
- MTCL2 (microtubule crosslinking factor 2)
- HSPA1L (heat shock protein family A (Hsp70) member 1 like)
- ATXN10 (ataxin 10)
- GTF2H2B (general transcription factor IIH subunit 2B (pseudogene))
- JPT2 (Jupiter microtubule associated homolog 2)
- PRCP (prolylcarboxypeptidase)
- HUS1 (HUS1 checkpoint clamp component)
- LAP3 (leucine aminopeptidase 3)
- HUNK (hormonally up-regulated Neu-associated kinase)
- ATP13A1 (ATPase 13A1)
- HSPG2 (heparan sulfate proteoglycan 2)
- NPTN (neuroplastin)
- CBLL1 (Cbl proto-oncogene like 1)
- NPRL3 (NPR3 like, GATOR1 complex subunit)
- RAP1GAP (RAP1 GTPase activating protein)
- IFNGR1 (interferon gamma receptor 1)
- ARMC1 (armadillo repeat containing 1)
- NPHP4 (nephrocystin 4)
- CPD (carboxypeptidase D)
- PTGDR (prostaglandin D2 receptor)
- FOXC2 (forkhead box C2)
- TAF4 (TATA-box binding protein associated factor 4)
- APOOL (apolipoprotein O like)
- ATP11A (ATPase phospholipid transporting 11A)
- NAXD (NAD(P)HX dehydratase)
- LY75 (lymphocyte antigen 75)
- LOXL3 (lysyl oxidase like 3)
- RAB3GAP1 (RAB3 GTPase activating protein catalytic subunit 1)
- FZD3 (frizzled class receptor 3)

Down-regulated or lower (95):
- ABCC6 (ATP binding cassette subfamily C member 6)
- ABCD1 (ATP binding cassette subfamily D member 1)
- ACSBG1 (acyl-CoA synthetase bubblegum family member 1)
- ADAMTS2 (ADAM metallopeptidase with thrombospondin type 1 motif 2)
- ADCY1 (adenylate cyclase 1)
- ADGRB3 (adhesion G protein-coupled receptor B3)
- ADI1 (acireductone dioxygenase 1)
- ADM (adrenomedullin)
- AK2 (adenylate kinase 2)
- AKR1C1 (aldo-keto reductase family 1 member C1)
- AOAH (acyloxyacyl hydrolase)
- APEH (acylaminoacyl-peptide hydrolase)
- API5 (apoptosis inhibitor 5)
- ARFRP1 (ARF related protein 1)
- ARHGAP15 (Rho GTPase activating protein 15)
- ARHGAP25 (Rho GTPase activating protein 25)
- ASAP3 (ArfGAP with SH3 domain, ankyrin repeat and PH domain 3)
- ATF7IP (activating transcription factor 7 interacting protein)
- ATP6V1D (ATPase H+ transporting V1 subunit D)
- ATXN3 (ataxin 3)
- ATXN7L1 (ataxin 7 like 1)
- B4GALT7 (beta-1,4-galactosyltransferase 7)
- BABAM2 (BRISC and BRCA1 A complex member 2)
- BCAP29 (B cell receptor associated protein 29)
- BCAT2 (branched chain amino acid transaminase 2)
- BEND5 (BEN domain containing 5)
- BHLHE41 (basic helix-loop-helix family member e41)
- BIRC7 (baculoviral IAP repeat containing 7)
- BRAP (BRCA1 associated protein)
- BUB1 (BUB1 mitotic checkpoint serine/threonine kinase)
- CACNB1 (calcium voltage-gated channel auxiliary subunit beta 1)
- CASKIN2 (CASK interacting protein 2)
- CASP10 (caspase 10)
- CASP2 (caspase 2)
- CCL19 (C-C motif chemokine ligand 19)
- CCT3 (chaperonin containing TCP1 subunit 3)
- CD69 (CD69 molecule)
- CD81 (CD81 molecule)
- CDC6 (cell division cycle 6)
- CENPM (centromere protein M)
- CFHR2 (complement factor H related 2)
- CHL1 (cell adhesion molecule L1 like)
- CHN2 (chimerin 2)
- CLN3 (CLN3 lysosomal/endosomal transmembrane protein, battenin)
- COL4A6 (collagen type IV alpha 6 chain)
- COL5A1 (collagen type V alpha 1 chain)
- CPNE6 (copine 6)
- CPS1 (carbamoyl-phosphate synthase 1)
- CREM (cAMP responsive element modulator)
- CRNN (cornulin)
- CSNK2A1 (casein kinase 2 alpha 1)
- CSPG4 (chondroitin sulfate proteoglycan 4)
- CYB5R4 (cytochrome b5 reductase 4)
- DLGAP1 (DLG associated protein 1)
- DNAH3 (dynein axonemal heavy chain 3)
- DPP4 (dipeptidyl peptidase 4)
- DUSP3 (dual specificity phosphatase 3)
- EED (embryonic ectoderm development)
- EIF2B3 (eukaryotic translation initiation factor 2B subunit gamma)
- ELK1 (ETS transcription factor ELK1)
- ELP5 (elongator acetyltransferase complex subunit 5)
- ENPP2 (ectonucleotide pyrophosphatase/phosphodiesterase 2)
- EPHB1 (EPH receptor B1)
- ETV6 (ETS variant transcription factor 6)
- EVA1B (eva-1 homolog B)
- FANCI (FA complementation group I)
- FBXW4P1 (F-box and WD repeat domain containing 4 pseudogene 1)
- FOLH1 (folate hydrolase 1)
- FOXO4 (forkhead box O4)
- FRMD8 (FERM domain containing 8)
- FXYD6 (FXYD domain containing ion transport regulator 6)
- GAR1 (GAR1 ribonucleoprotein)
- GARRE1 (granule associated Rac and RHOG effector 1)
- GNPTAB (N-acetylglucosamine-1-phosphate transferase subunits alpha and beta)
- GOLGA7 (golgin A7)
- GTF2A2 (general transcription factor IIA subunit 2)
- GYG2 (glycogenin 2)
- HAT1 (histone acetyltransferase 1)
- HLA-DMA (major histocompatibility complex, class II, DM alpha)
- IFNA2 (interferon alpha 2)
- IL1B (interleukin 1 beta)
- LRRC15 (leucine rich repeat containing 15)
- LSR (lipolysis stimulated lipoprotein receptor)
- LYRM1 (LYR motif containing 1)
- NFX1 (nuclear transcription factor, X-box binding 1)
- PCM1 (pericentriolar material 1)
- PPAT (phosphoribosyl pyrophosphate amidotransferase)
- PXN (paxillin)
- RAB27A (RAB27A, member RAS oncogene family)
- RETREG2 (reticulophagy regulator family member 2)
- RRN3 (RNA polymerase I transcription factor RRN3)
- STAT5B (signal transducer and activator of transcription 5B)
- TP53 (tumor protein p53)
- ZNF274 (zinc finger protein 274)
- ZNF862 (zinc finger protein 862)

Gene list: CPC006 HCC515 6H-su11652-10.0
